Organism: Homo sapiens
Source: Harmonizome dataset Carcinogenome Chemical Perturbation Carcinogenicity Signatures
Set type: small molecule perturbation
Association: gene-small molecule perturbation associations by differential expression of gene following small molecule perturbation
Measurement: gene expression by L1000 assay

Increased expression (22):
- CBR3 (carbonyl reductase 3)
- ABHD4 (abhydrolase domain containing 4, N-acyl phospholipase B)
- TXNRD1 (thioredoxin reductase 1)
- TRAK2 (trafficking kinesin protein 2)
- TRIB1 (tribbles pseudokinase 1)
- UGDH (UDP-glucose 6-dehydrogenase)
- KEAP1 (kelch like ECH associated protein 1)
- IGHMBP2 (immunoglobulin mu DNA binding protein 2)
- GCLM (glutamate-cysteine ligase modifier subunit)
- TATDN2 (TatD DNase domain containing 2)
- NQO1 (NAD(P)H quinone dehydrogenase 1)
- FAH (fumarylacetoacetate hydrolase)
- EBNA1BP2 (EBNA1 binding protein 2)
- MYC (MYC proto-oncogene, bHLH transcription factor)
- SQSTM1 (sequestosome 1)
- CYP4F3 (cytochrome P450 family 4 subfamily F member 3)
- ERMP1 (endoplasmic reticulum metallopeptidase 1)
- TALDO1 (transaldolase 1)
- KLHL21 (kelch like family member 21)
- NOP14 (NOP14 nucleolar protein)
- MFF (mitochondrial fission factor)
- ABCB6 (ATP binding cassette subfamily B member 6 (LAN blood group))

Decreased expression (9):
- MT1X (metallothionein 1X)
- CXADR (CXADR cell adhesion molecule)
- UFM1 (ubiquitin fold modifier 1)
- IL17RB (interleukin 17 receptor B)
- FOXJ3 (forkhead box J3)
- C5 (complement C5)
- IGFBP7 (insulin like growth factor binding protein 7)
- CSRP2 (cysteine and glycine rich protein 2)
- CCDC102B (coiled-coil domain containing 102B)

Set: CRCGN015_HEPG2_48H:B14
hp163 perturbation at 48 h in HEPG2 (Carcinogenome)
